Experiment: MYBL1 KO MOUSE GSE28025 CREEDSID GENE 377 UP
Species: Mus musculus (genes given as human orthologs)
Database: ChEA3 benchmark signatures
Content: genes that go up after a single transcription factor is knocked out, knocked down or overexpressed (GEO study)

Genes (161):
AARD, ABHD4, ABRACL, ACAT2, ACTB, ADH5, AKAP12, AKR1A1, ALDH1A1, AMHR2, ANAPC5, APPL2, ATP6AP2, BASP1, BEX1, BEX4, C1QBP, CAPZA2, CASP8AP2, CHCHD10, CHCHD2, CLDN11, CLU, CMAS, CNIH1,
COX6A1, COX6B1, COXFA4, CST3, CST9, CTSL, CYB5A, CYCS, CYFIP1, DBI, DDX3X, DEK, DMRT1, DSTN, DYNLT3, EID1, EIF4A1, ELOVL5, ERO1A, FAU, FKBP9, FMR1NB, GCSH, GJA1, GLB1L3,
GLUL, GSTA4, GSTM2, GSTP1, HADH, HMGN1, HPRT1, HSD3B1, HSPA5, HSPA8, HSPD1, INHA, INSL3, ITM2C, JUND, LAMP2, LAMTOR1, LAMTOR3, LAPTM4B, LDHB, LONRF3, LPAR3, MAGEB16, MAGED1, MARCKSL1,
MDH2, MGST1, MORF4L2, NCKAP1, NDFIP1, NDUFA1, NDUFB11, NFKBIA, NME2, NXF3, OAZ1, P4HB, PAIP2, PGRMC1, PPIB, PPP2R1A, PRDX1, PRKAR2B, PTGR1, PTMA, PWWP3B, QDPR, QPCT, RBBP7, RPL10,
RPL10A, RPL13A, RPL14, RPL18A, RPL23, RPL27A, RPL3, RPL36A, RPL39, RPL41, RPL6, RPL7A, RPL9, RPLP0, RPLP1, RPLP2, RPS10, RPS12, RPS14, RPS2, RPS20, RPS21, RPS23, RPS28, RPS29,
RPS5, RPS8, RPSA, SAR1B, SCML2, SELENOP, SERPINA5, SIN3B, SLC25A3, SLC25A5, SMPX, SNAP47, SNHG6, SNHG8, SNX17, SPARC, SRSF5, SYAP1, SYCE2, TAB3, TAF7L, TCEAL9, TEX15, TIPIN, TKTL1,
TMEM255A, TMSB4X, TUBA1A, TUBA1B, UBA52, UBC, VBP1, VCL, VIM, WASF1, YWHAB
